# CPC013 PC3 24H-s1297-10.0

Organism: Homo sapiens
Source: Enrichr library LINCS L1000 Chem Pert
Set type: genes differentially expressed after treatment with a drug or compound
Resource: https://clue.io/

Up-regulated or higher (9):
PLXDC1 CHD7 LINC00588 HCG4B TMT1A PHKB GDI2 FGA RPN1

Down-regulated or lower (18):
ACTB ALPG AMD1 ANAPC5 ARHGEF18 ATP5MG BCL6 BEX4 CASKIN2 CDKL3 CES3 DR1 EPB41L1 FEZ2 LSR NR4A3 PPFIBP2 TOR1A
